Organism: Homo sapiens
Source: Harmonizome dataset Tahoe Therapeutics Tahoe 100M Perturbation Atlas
Set type: drug perturbation
Association: gene-drug perturbation associations by differential expression of gene following drug perturbation
Measurement: gene expression by RNA-seq

Increased expression (100):
GRB10, RICTOR, UBR5, FAM13A, KDM3A, MEF2A, FNDC3B, SDK1, ATP13A3, FHIP1A, RBM39, ZFAND3, RBPJ, UBA6, WAC, USP3, KMT2C, SPAG9, NGLY1, ANKRD11, HSPA5, RAB8B, CNOT2, SIK3, DLG1,
ERO1A, SLC5A3, MRPS6, DYRK1A, NFAT5, HELZ, PARP8, NPEPPS, PARD3, ZNF292, PIK3C2A, TRIO, PIAS2, ARHGAP32, ARHGAP12, ITPR1, MYO1B, QKI, RAB6A, SETD5, GPC6, TMSB10, ABCA1, RIOK3, PDK3,
CD109, OXSR1, PPP2R2A, RAB1A, STRN3, CDC73, OGA, INSIG2, RAP1B, NUP58, SSBP2, FLNB, USP15, ESYT2, GOLGA4, MARCHF6, RNF145, POU2F1, SRP54, NHS, BIRC6, ITCH, RPS6KA3, UBE2E2, RUNX2,
CTNNA1, NEDD4L, RPL35A, CACNB4, TOP2B, MAP3K2, PDPK1, PUM2, AKAP13, MKLN1, RABGEF1, DHX15, MMAB, CORO1C, KCNMA1, KDM6A, LIMCH1, JARID2, BTAF1, ADAM17, CAMK1D, AGPAT5, RPL23, SEC23A, KCMF1

Decreased expression (100):
- VIM (vimentin)
- CD44 (CD44 molecule (IN blood group))
- GAPDH (glyceraldehyde-3-phosphate dehydrogenase)
- AKAP12 (A-kinase anchoring protein 12)
- ITGA2 (integrin subunit alpha 2)
- PITPNC1 (phosphatidylinositol transfer protein cytoplasmic 1)
- SMAD3 (SMAD family member 3)
- CD55 (CD55 molecule (Cromer blood group))
- SIPA1L1 (signal induced proliferation associated 1 like 1)
- HSP90B1 (heat shock protein 90 beta family member 1)
- IMMP2L (inner mitochondrial membrane peptidase subunit 2)
- TGM2 (transglutaminase 2)
- STC1 (stanniocalcin 1)
- LOX (lysyl oxidase)
- MAGI2 (membrane associated guanylate kinase, WW and PDZ domain containing 2)
- EFNA5 (ephrin A5)
- MT2A (metallothionein 2A)
- ZBTB20 (zinc finger and BTB domain containing 20)
- OSMR (oncostatin M receptor)
- AKAP9 (A-kinase anchoring protein 9)
- EEF2 (eukaryotic translation elongation factor 2)
- GLCCI1 (glucocorticoid induced 1)
- CANX (calnexin)
- RBMS3 (RNA binding motif single stranded interacting protein 3)
- TMSB4X (thymosin beta 4 X-linked)
- RAD51B (RAD51 paralog B)
- TM4SF1 (transmembrane 4 L six family member 1)
- TFPI2 (tissue factor pathway inhibitor 2)
- MYH9 (myosin heavy chain 9)
- GFPT2 (glutamine--fructose-6-phosphate transaminase 2)
- CDCP1 (CUB domain containing protein 1)
- NAMPT (nicotinamide phosphoribosyltransferase)
- DOCK5 (dedicator of cytokinesis 5)
- ANTXR2 (ANTXR cell adhesion molecule 2)
- SERPINE1 (serpin family E member 1)
- NCOA7 (nuclear receptor coactivator 7)
- NRP1 (neuropilin 1)
- EHBP1 (EH domain binding protein 1)
- ECE1 (endothelin converting enzyme 1)
- PARP14 (poly(ADP-ribose) polymerase family member 14)
- PABPC1 (poly(A) binding protein cytoplasmic 1)
- FRMD4A (FERM domain containing 4A)
- STAT1 (signal transducer and activator of transcription 1)
- FNBP1 (formin binding protein 1)
- IFI16 (interferon gamma inducible protein 16)
- HSP90AA1 (heat shock protein 90 alpha family class A member 1)
- FER (FER tyrosine kinase)
- SLFN5 (schlafen family member 5)
- LOXL2 (lysyl oxidase like 2)
- CEP350 (centrosomal protein 350)
- ETV6 (ETS variant transcription factor 6)
- BCAS3 (BCAS3 microtubule associated cell migration factor)
- ITPR2 (inositol 1,4,5-trisphosphate receptor type 2)
- NPC1 (NPC intracellular cholesterol transporter 1)
- EGFR (epidermal growth factor receptor)
- DCBLD2 (discoidin, CUB and LCCL domain containing 2)
- ACTR2 (actin related protein 2)
- UBC (ubiquitin C)
- GALNT2 (polypeptide N-acetylgalactosaminyltransferase 2)
- MYO9A (myosin IXA)
- SYAP1 (synapse associated protein 1)
- PDE4D (phosphodiesterase 4D)
- BPTF (bromodomain PHD finger transcription factor)
- ZMYND8 (zinc finger MYND-type containing 8)
- PNRC1 (proline rich nuclear receptor coactivator 1)
- ARHGAP5 (Rho GTPase activating protein 5)
- MIB1 (MIB E3 ubiquitin protein ligase 1)
- RPL37 (ribosomal protein L37)
- DAAM1 (dishevelled associated activator of morphogenesis 1)
- TBC1D5 (TBC1 domain family member 5)
- MINDY2 (MINDY lysine 48 deubiquitinase 2)
- IFI44L (interferon induced protein 44 like)
- FBXL13 (F-box and leucine rich repeat protein 13)
- GOLGB1 (golgin B1)
- MAST4 (microtubule associated serine/threonine kinase family member 4)
- SEPTIN9 (septin 9)
- MCL1 (MCL1 apoptosis regulator, BCL2 family member)
- SCAPER (S-phase cyclin A associated protein in the ER)
- IFIH1 (interferon induced with helicase C domain 1)
- FHL2 (four and a half LIM domains 2)
- NFKBIZ (NFKB inhibitor zeta)
- KIAA1328 (KIAA1328)
- MACF1 (microtubule actin crosslinking factor 1)
- PRG2 (proteoglycan 2, pro eosinophil major basic protein)
- LDHA (lactate dehydrogenase A)
- VEGFA (vascular endothelial growth factor A)
- NR3C1 (nuclear receptor subfamily 3 group C member 1)
- CHD9 (chromodomain helicase DNA binding protein 9)
- KIAA1217 (KIAA1217)
- BRD2 (bromodomain containing 2)
- MYO9B (myosin IXB)
- R3HDM2 (R3H domain containing 2)
- DDX60L (DExD/H-box 60 like)
- ZNF609 (zinc finger protein 609)
- MARCHF3 (membrane associated ring-CH-type finger 3)
- COPZ1 (coat protein complex I subunit zeta 1)
- TTC17 (tetratricopeptide repeat domain 17)
- DHRS3 (dehydrogenase/reductase 3)
- WDPCP (WD repeat containing planar cell polarity effector)
- HSPA8 (heat shock protein family A (Hsp70) member 8)

Set: Tadalafil_NCI-H1792
Tadalafil perturbation in NCI-H1792 cell line (Tahoe Therapeutics)
